Gene list: Arginine Integrating E2F Set GSE111960 2
Species: Homo sapiens
Database: Enrichr library RNAseq Automatic GEO Signatures Human
Study: GSE111960
Set type: genes differentially expressed between conditions of a GEO RNA-seq study

Up-regulated or higher (250):
ECI1, NAA80, PKIB, OPLAH, FTL, NMT1, DMRT1, FLYWCH1, PARP10, HR, DYNLT2, PAFAH1B3, HEXIM1, MACROH2A2, AR, COASY, PRIM1, NCF2, ME2, COL1A1, ARHGEF39, CXCL14, PLK2, CDK5RAP3, CLMB,
CAV1, MRPL10, MAGEB17, RMI2, LRRC23, GLT1D1, KCNAB2, GASK1A, HSPB1, DCAKD, FXYD6, MEGF6, ST6GALNAC3, GSTM4, IFI6, HADH, TCF19, GNAZ, DEF6, MDK, CNP, SAPCD2, KCNIP1, EID2B, CCDC34,
SYNGR1, CSDC2, PSMB1, AURKB, CDCA7L, PAGE2B, FHL2, BMP5, NDUFAF8, SLC16A14, SYNGR2, APOL1, SOX2, RP11-529K1.3, EVA1A, MGMT, GLI1, ARL3, AMPH, SCPEP1, CTXN1, HEPH, MLST8, TMEM160, RP11-244B22.7,
LBH, TUBB2B, COMMD4, SSC4D, ZNF404, PLCD3, DTYMK, C17orf67, EDN2, KIF20A, SMAD6, B3GAT3, HMGN3, STMN1, SACK1H, PALM3, PDE9A, LAYN, ZBTB12, TNS3, NIPSNAP2, METRN, ADAM11, COA3, ZSCAN31,
FGF21, CXADRP1, FLYWCH2, CCNG1, PHLDA3, SUN3, CT45A1, LRRC4B, SHISA3, C1QL1, G6PC3, NRSN2, GPAA1, RIMS3, CD34, PDCD2, HMX2, ACTL8, AIF1L, LSM4, B4GALNT4, PSRC1, MGST1, P3H3, PACSIN1,
ZNF768, SCRN2, GAS2L1, LAD1, CAV2, PDLIM1, APOL3, GSDMD, MXD3, MATN2, IGFBP7, PCLAF, CACNG7, BMP4, DNAJC22, TMTC1, YBX2, DPYSL5, RP11-641D5.1, GDF1, PRB3, DNAJC7, SDC1, SERPINH1, FZD2,
C8orf82, NEURL1B, PTN, ABCA4, AC006011.4, LRRC45, TMSB15A, UCP2, UBBP4, CNPY4, FKBP9, PYCR3, SDC2, SOCS1, TMEM179, BCAM, KRT80, KNSTRN, BAIAP2L1, TMEM37, MPP7, TUBA4A, CAVIN1, CCM2, GPC3,
ZBTB45P2, RAB27B, TUBB2A, HMGN5, NPFFR2, PRXL2B, PGP, THOC6, ADAMTS2, PEF1, CDC42EP5, NDUFAF3, COIL, GM2A, WFS1, TMUB2, XXBAC-BPG32J3.22, NUBP2, GLIS2, RTN1, DND1, CT45A3, EPHX1, SEMA6B, DBNDD1,
UBXN11, ENAH, AP003419.11, LRRCC1, NFIA, SSTR5, C6orf120, FOXO6, H2AX, RTN4RL2, RAP2B, ZNF251, VPS25, PTCHD4, NRM, S1PR5, GPX8, PKP2, GCSH, TGFB2, BFSP1, CYP24A1, CAVIN2, CCDC43, CRYAB,
CD7, TMEM101, PIANP, TEDC2, TK1, RBFOX3, TUBG1, AKIP1, KRT17, NQO1, MAP2, KRT75, SHOC1, TMSB4X, TMEM255A, FGF17, RNASEH2A, RPL7P1, ME1, CPA4, PCDH17, SH3BGRL, NINJ1, GRN, SLC16A9

Down-regulated or lower (250):
AADAC, ABC13-47488600E17.1, ABCA5, ABCG2, ABHD17C, AC006978.6, ACSL5, ACVR1B, ADAMTS6, ADAMTS9, ADAMTSL1, ADPRHL1, ALOXE3, ANKRD13B, ANKRD13C, ANO1, ANOS1, ANTXR2, ARAP2, ARFGEF3, ARHGEF28, ASAP1, ASAP2, ATOSA, ATP11A,
ATP9A, B4GALT6, BACH1, BAZ1A, BBOF1, BICDL1, BMP3, BRD1, BSNDP1, C8orf44-SGK3, CACNA2D4, CASZ1, CBLN2, CCDC144NL, CD163L1, CD274, CDAN1, CDC20B, CEMIP, CFAP20DC, CH17-472G23.4, CH17-53B9.2, CHD7, CHKA, CHRNA9,
CNTFR, COL22A1, COL27A1, CPEB2, CPEB4, CRAMP1, CTNND2, DCLK1, DMBT1, DNMBP, DOCK4, EGR1, EML6, EOGT, EPAS1, EPB41L4A, EPB41L4B, EPG5, EPHA4, ETV1, FA2H, FAM169A, FAM184A, FAM78A, FCHO2,
FGF4, FGF5, FGFR2, FGFR3, FMN1, FOXD1, FOXO1, FOXO3, GAB2, GABBR2, GCNT4, GDF7, GFOD1, GFPT2, GLUD1, GNAL, GOLGA2P11, GRHL1, HAS3, HBA1, HCN4, HDAC9, HECTD2, HIVEP3, HLCS,
HOXA13, HRK, HUNK, IFNAR1, IKZF1, IL11, IL1R1, IL1RAPL1, ITGAM, ITGB4, JMY, KATNBL1, KCNA3, KCNK10, KDM4C, KDM7A, KISS1, KLHL21, LAMB3, LONRF2, LPIN2, LSM11, LTBP2, MADD, MAN1C1,
MAP3K5, MAP3K9, MAPDA, MAST4, MCM9, MDGA1, MIDEAS, MIDN, MINDY2, MMP19, MORC3, MPDZ, MYB, MYCT1, MYH15, MYO1E, MYO7A, NATD1, NEK9, NEURL3, NGEF, NLK, NLRP3, NOL4L, NOS1,
NR3C2, NR4A3, NTM, NTRK2, NTSR1, OSBP2, OSBPL2, PALS2, PCDH9, PER2, PHLDA1, PITPNC1, PITPNM1, PITPNM2, PLEKHA7, PLXNA2, PLXNA3, PPP1R13B, PPP1R16B, PREX2, PRKCE, PTPRH, PTPRM, RAB11FIP3, RAD51L3-RFFL,
RAP1GAP2, RAPH1, RASA3, RCOR1, RELN, RELT, RENBP, RFX8, RGPD6, RHOBTB2, RMC1, RNASE1, RNFT1, ROBO4, RP11-25D10.2, RP11-299H22.3, RP11-345J4.3, RP11-435F17.3, RP11-651K21.1, RPRD1B, RPSAP52, RTL5, RUNX3, SBK1, SCAF4,
SCG5, SCRT1, SERINC5, SGPP1, SHISA7, SKOR1, SLAMF7, SLC12A6, SLC16A6, SLC30A4, SLC4A4, SLC9A2, SP8, SPAG1, SPTBN2, SS18L1, STK4, STX1A, STXBP5L, SUPT6H, SUSD6, SYNJ1, SYP, SYT7, TACC1,
TAF4, TANC2, TENT2, TIAM1, TLE3, TM6SF1, TMEM161B, TMEM200A, TNFAIP3, TRAF1, TTC3, TTC9, UNC5B, URB1, USP49, VEPH1, VGLL3, VPS26C, VWDE, WDFY2, WNT9A, ZBTB38, ZEB1, ZNF709, ZSWIM8
